Organism: Homo sapiens
Source: Harmonizome dataset LINCS L1000 CMAP Signatures of Differentially Expressed Genes for Small Molecules
Set type: small molecule perturbation
Association: gene-small molecule associations by differential expression of gene following small molecule perturbation
Measurement: gene expression by L1000 assay

Increased expression (56):
- 1060P11.3
- ABCC5 (ATP binding cassette subfamily C member 5)
- AKR1B10 (aldo-keto reductase family 1 member B10)
- ALDH2 (aldehyde dehydrogenase 2 family member)
- BCL6 (BCL6 transcription repressor)
- BEX3 (brain expressed X-linked 3)
- CAPN3 (calpain 3)
- CD163 (CD163 molecule)
- CEACAM5 (CEA cell adhesion molecule 5)
- CES2 (carboxylesterase 2)
- CHMP6 (charged multivesicular body protein 6)
- COL10A1 (collagen type X alpha 1 chain)
- CST1 (cystatin SN)
- CXCL14 (C-X-C motif chemokine ligand 14)
- DACH1 (dachshund family transcription factor 1)
- DAPK1 (death associated protein kinase 1)
- DNAJB2 (DnaJ heat shock protein family (Hsp40) member B2)
- DUSP1 (dual specificity phosphatase 1)
- ENO2 (enolase 2)
- FDFT1 (farnesyl-diphosphate farnesyltransferase 1)
- GNPDA1 (glucosamine-6-phosphate deaminase 1)
- GPM6B (glycoprotein M6B)
- GRN (granulin precursor)
- HLA-DPA1 (major histocompatibility complex, class II, DP alpha 1)
- HLA-DPB1 (major histocompatibility complex, class II, DP beta 1)
- HLA-DQA1 (major histocompatibility complex, class II, DQ alpha 1)
- HMGCS1 (3-hydroxy-3-methylglutaryl-CoA synthase 1)
- HPGD (15-hydroxyprostaglandin dehydrogenase)
- HSPA2 (heat shock protein family A (Hsp70) member 2)
- INHBB (inhibin subunit beta B)
- IRF7 (interferon regulatory factor 7)
- ISLR (immunoglobulin superfamily containing leucine rich repeat)
- LDLR (low density lipoprotein receptor)
- LMO3 (LIM domain only 3)
- LRRC15 (leucine rich repeat containing 15)
- METRN (meteorin, glial cell differentiation regulator)
- MMP11 (matrix metallopeptidase 11)
- MRPS16 (mitochondrial ribosomal protein S16)
- MVP (major vault protein)
- MX1 (MX dynamin like GTPase 1)
- OLFML3 (olfactomedin like 3)
- PAWR (pro-apoptotic WT1 regulator)
- PBX1 (PBX homeobox 1)
- PBXIP1 (PBX homeobox interacting protein 1)
- PLXNC1 (plexin C1)
- PSPH (phosphoserine phosphatase)
- RHOB (ras homolog family member B)
- RORA (RAR related orphan receptor A)
- SPP1 (secreted phosphoprotein 1)
- SQSTM1 (sequestosome 1)
- TAX1BP3 (Tax1 binding protein 3)
- TFE3 (transcription factor binding to IGHM enhancer 3)
- TSC22D3 (TSC22 domain family member 3)
- TUBA1A (tubulin alpha 1a)
- VCAN (versican)
- ZBTB18 (zinc finger and BTB domain containing 18)

Decreased expression (41):
MCM3, RARRES1, IFRD2, CYP1B1, ENC1, PEG3, PUDP, SUPV3L1, ANXA1, SRM, CDC45, DKC1, PPARG, TM4SF1, KRT17, FN1, NRIP1, P2RX5, NTRK2, SERPINE2, BZW2, CCT2, CD9, RPP38, PTDSS1,
PRPF4, G0S2, EIF5A, TRIP13, TFRC, HSPA14, NOP16, LCN2, ENOPH1, ITM2A, HLA-DQB1, DTL, MCM10, CPB1, HBEGF, PAK1IP1

Gene set: BRD-K48488978_YM-201636_BT20_24_h_3.33_um
